# PBX4

Organism: Homo sapiens
Source: CM4AI KOLF21J CRISPRi Gene Perturbation Atlas, Harmonizome

Up-regulated genes (218):
LRRN4, RAX, CENPI, GATA3, SLC37A2, KRT77, TMPRSS6, OOSP1, C20orf204, FAM221B, PTGDR, DLX2, GPHA2, CCR8, OR56A3, RNPEP, C17orf113, BMP5, BACH1, FAM163A, GDF7, KLF9, HMGB4, AGXT, HHLA2,
GRB10, PALS1, LOC122526780, NEU4, ABCC9, NAGS, BBS10, HAVCR1, HDAC2, MESP1, PPP1R3A, LRRC72, RRAGA, SAXO3, ARGLU1, LTB, GCSAML, CSAG2, STMND1, SLC39A8, KCNT1, RBMXL3, OR9Q1, SPRTN, DZIP1,
GOLGA6D, CCDC42, CD160, FCGR1A, GSTT4, EIF6, GNAS, ZNF726, ZNF564, APOL4, AQP10, SCNN1D, RLBP1, URAD, TM4SF19, OR1M1, CNST, SLC6A4, RPS23, KCNK15, OR1B1, IRF5, HTR4, OASL, MS4A1,
POPDC2, KCNH7, TSHZ1, FSHR, CCDC167, SLC7A4, GDNF, PRSS37, IL1RN, OOSP4B, EPO, UBE2L5, GLT6D1, IQGAP1, CD33, AP3M2, SMIM35, CLEC2B, CLRN2, CHIT1, TTLL8, ZNF705D, KCNK2, TAX1BP1, CLEC7A,
GPR171, NT5C1A, GIPC1, OR10H5, P2RY4, SPNS2, DORIP1, H2AP, FYB1, OPTC, SLC35E2B, REG1A, PRB4, CPSF4, NLRP9, ADAMTSL5, OSR2, LRRN4CL, C1QTNF9B, IGFL2, MAP7D1, PTGFR, ZNF843, HHEX, ACTL8,
DSG3, CACNG3, RHEX, ALAS1, SLFN12L, ANKRD30A, PCDHGA12, HEMK2, CDRT15L2, CTXND1, ERAP2, TRIM74, NCCRP1, AXDND1, SLC22A25, MID1IP1, PXDC1, KMT5A, CATSPERE, TMEM176A, NOTCH2NLB, CRYBB2, MEIS1, EPOP, CPB1,
DDT, MSLN, TMEM132E, DLK2, OVOL3, NUGGC, PGR, ZC3H11D, INPP5B, GABRA6, TRAF3IP3, SLC26A9, LRRC74A, AGXT2, TXNDC5, RNF148, LDHAL6A, PIK3R1, SERINC4, CROCC2, FBXO39, CDC25C, CIROZ, TLDC2, OTULINL,
CYP2R1, PRRT1B, ST6GALNAC1, TEX35, ABHD15, GLUD2, SYN2, SLC6A17, AGR2, VSTM2A, WNT11, PIWIL2, CAND2, NEMP2, PTPRQ, ARID1B, DHX30, DGAT2L6, BTLA, SERPINA5, SQOR, ICAM5, CSTA, KRT78, RUSC2,
BCAP31, PELP1, PPP4R3A, ZNF534, OR6B1, JPH3, FGF11, TAS2R50, GPR55, DNAAF6, IL21R, LRRC56, HSPB9, POTEF, GOLGA6C, PEF1, NPIPB9, CRIM1
